Organism: Homo sapiens
Source: Enrichr library L1000 Kinase and GPCR Perturbations
Set type: genes differentially expressed after knockdown, knockout, mutation or overexpression of the named gene
Resource: https://clue.io/

Up-regulated or higher (300):
ABCA11P, ABCC8, ABCD1, ABL2, ABT1, ACO2, ACP2, ACTR5, ADRB3, ALMS1, ALPK1, AP3S1, ARHGEF15, ARSD, ASB8, ASIC1, ASIC2, ATP5F1D, ATP6V1B1, ATP8B3, ATRX, AVPR1B, BNIP3, BOLA1, BRIX1,
C19orf73, C5AR1, C6, CACNA1E, CACNA1H, CACNG2, CCDC40, CCDC87, CCL25, CCR4, CD2BP2, CD68, CD80, CD84, CDADC1, CDC5L, CDKL5, CDX4, CEACAM21, CEBPZ, CEP290, CEP41, CFAP74, CHAT, CHRNA4,
CMTR1, CNIH1, CNTFR, COLEC12, COX10, CRACDL, CRHR2, CRTAC1, CSNK1G1, DAPP1, DEFB126, DENND6B, DGCR2, DGCR6L, DIO2, DIPK2B, DISC1, DNAJA4, DOT1L, DRC3, DRD5, ECSIT, EFCAB14, EFR3B, EIF4E2,
EIF5A, ELL, EPS15L1, ERN1, F11R, FAM149B1, FAM90A1, FARS2, FASTKD3, FBXL8, FDPS, FGF22, FILIP1L, FSTL4, G6PC2, GABRD, GADD45GIP1, GALNT3, GAST, GBX1, GDI1, GEMIN7, GGPS1, GHRHR, GNAT1,
GNB1L, GNL1, GON4L, GPR161, GPR21, H4C7, H6PD, HAMP, HDHD5, HECW1, HEG1, HNRNPF, HOXA6, HOXB8, HPS6, HTR3B, HTR4, IARS1, IDH2, IDS, IGSF9B, IL25, IL2RG, IL36R, INHBC,
INPP5E, INTS1, ITSN1, KCNA6, KCNJ5, KCNQ3, KCNS1, KIR2DL4, KIR2DS3, KIR3DL3, KLHDC2, KLHL22, KMT2D, KRT19P2, LAMA4, LDOC1, LILRA5, LLGL1, LOC100131510, LOC100272228, LOC100287387, LOC155060, LOC92249, LY6G6E, MAG,
MAP2K7, MASP1, MC1R, MC3R, MCHR1, MECP2, MED20, MGC2752, MIA3, MIER2, MKRN1, MMP17, MREG, MRPS18A, MRS2, MTNR1A, MTRF1L, MUM1, MYH7, NAA40, NAGA, NCR2, NEU3, NEUROD6, NFRKB,
NIPBL, NOP14-AS1, NPFF, NR1H2, OCM2, OPRK1, OR10H3, OR12D2, OR2B2, OR2F1, OR52A1, OSBPL10, P2RY4, P2RY6, PAK5, PAX3, PAX7, PCDHA5, PCSK6, PDE6G, PDE8B, PDHX, PIK3R3, PLA2G1B, PNPLA2,
PODNL1, PPL, PPP1R14B, PPP1R37, PRAMEF10, PRAMEF11, PRAMEF12, PRKCI, PRKN, PRLH, PRR34, PRY, PSG11, PTPRU, RAB40AL, RAC1, RALGDS, RARS1, RASGRF1, RCVRN, RHO, RIPK1, RNF40, RPAP2, RPL10,
RPUSD2, RUVBL2, S100A5, S1PR2, SCAI, SDF2L1, SERPINE1, SHC3, SHH, SIGLEC9, SLC22A14, SLC35E1, SLC39A9, SMARCAL1, SNX10, SNX11, SNX27, SPA17, SPAG8, SPATA6L, SPIN2A, SPTB, STON1, SYT5, TAB1,
TAS2R14, TAS2R3, TASL, TBX10, TCP10L, TEX13B, TF, THAP12, THAP3, THPO, THRA, TMEM187, TMEM74B, TMEM8B, TNFRSF9, TNIP3, TOM1L2, TRADD, TRHR, TRPC2, TTC21B, TTC22, TTLL5, TUBA3C, TUBA8,
TXNIP, UBE2L3, UBTD1, ULBP1, UPK2, USP22, VAC14, VENTX, VPS28, WFDC8, WHRN, WWC3, YEATS2, ZBTB22, ZC3H7B, ZKSCAN3, ZKSCAN5, ZNF205-AS1, ZNF335, ZNF355P, ZNF408, ZNF580, ZNF768, ZNF778, ZNF83

Down-regulated or lower (300):
AGFG1, DHX57, TM9SF4, TGOLN2, ELK4, BLVRA, BAZ2A, EIF4G2, NOC4L, HNF1B, CDHR2, SSR4, TIPIN, PLSCR4, RAD51D, POLR2D, SPTBN1, RBX1, VDAC3, BRWD1, GTF2H1, NSL1, CENPS, SMG7, LOC100129648,
RABL3, HUS1, PRKY, MDFI, CHST11, POLR2L, SIL1, ZWINT, MEX3C, ZBTB32, MED27, SEL1L, TBC1D22B, SLC7A5, AP1S1, NACA2, B4GALT2, TCF15, GMCL1, DAPK3, LDB1, ULK2, ZNF770, GRAP2, R3HCC1L,
ZBTB7C, SNRNP200, KCNQ1DN, DECR1, PIDD1, LMO7, BUB1, CRNKL1, APTX, AKR1B1, APOL6, LOC399904, CUL4A, RABIF, DOK4, PFKFB3, ACVR1B, ANKRD1, DNA2, MLH1, PPP1R8, SMAD3, ERCC6L, ELOVL1, ATP5ME,
POMT1, ATP8A2, ATP2A1, CSF3R, RNF141, RNMT, ZSWIM1, MLX, EXOSC2, NT5M, LIMD1, PLA2G3, SRSF7, KIF18A, RPL39, TFEB, SARAF, MRPS12, ATP1B1, METTL16, PEPD, PIWIL2, FH, ANXA7, STAT5A,
EIF2B1, ORC2, DYRK1A, MAPKAPK2, MFN2, BORA, ATP6AP1, DMWD, NDUFAF5, CYP4F3, RND3, UBA6, ARNT2, CCNT2, TGFBR1, ACSM1, CAMK2A, ZNHIT3, VIPAS39, OSBPL3, HGD, ARPC5, CCNK, PUF60, SLC35A1,
AVL9, PHKA1, LDHB, CCDC93, PTGES, COASY, NOP10, HCFC1, ADM, ALG5, EXOG, SNRNP27, DGKD, KREMEN2, NID2, PACS2, PLK4, CTAG2, GTF2A1, AURKAIP1, TBL1Y, TLK1, STK11, PAK2, CYLC1,
IGHM, NPAS1, PRKCA, EIF5A2, DDB2, PPP3R1, ALDH8A1, UPF3A, UFM1, FASTKD4, LRRC32, SFRP5, DDI2, CD81, SP3, DDAH1, PCSK2, ASPH, TOP3A, RNF126, EPB41L1, RSU1, GABPB1, EIF3F, NSMAF,
HLCS, GLRX5, TIMELESS, CYTH1, EXOSC4, MDM4, FAM110D, KCNC2, RNFT2, ABHD10, HYI, ORAI2, GPX2, PIM2, PC, ITGAE, PARP6, ARL2, ATG101, PDIA2, ABCA12, MSL2, PPIB, ALDH3A1, CDKN2B,
ANGPTL8, DZIP1, PDE4A, OXA1L, EIF4EBP2, LFNG, ABCF3, ARID3A, TTC38, TUBGCP5, SSTR1, EIF5, PRX, NCBP1, IDE, GRB14, CAB39, NAA16, STUB1, RPS12, PROSER1, TRMU, CCDC85B, KPNA5, DBR1,
SSR2, ADAP1, MID1, PAK4, PDSS1, WDR43, MDH2, SCGB2A1, KRTAP5-9, EMSY, KCNN1, WEE1, BMPR1B, LRAT, POU4F2, RRBP1, UQCC1, TIMM23, UTP20, PAPSS2, CCDC33, TEX261, USP39, PGAP6, CKAP5,
CLCN5, VPS26C, LGALSL, RBM34, HSPA9, CACFD1, MTHFS, ENOPH1, LANCL2, HNRNPK, MIA2, MAP6D1, NHERF4, DNAJC6, NAGLU, ZNF234, TOR1A, ATMIN, FLJ11710, TMEM209, SRSF3, DDX3Y, LHX5, RYR1, H3-4,
GPR35, HIC1, ITGB5, UNC5C, LOC81691, MGAT4B, RAN, MAX, USP25, PRPSAP2, POP5, CDH20, CNOT9, RPS23, PGGT1B, PAAF1, FAIM2, HNRNPA1, RAB2A, IGLV6-57, RBBP4, UCHL1, SLC25A37, OGG1, SLC35B1

Gene list: GPR150 knockdown 96h A549
